Organism: Homo sapiens
Source: Harmonizome dataset CMAP Signatures of Differentially Expressed Genes for Small Molecules
Set type: small molecule perturbation
Association: gene-small molecule associations by differential expression of gene following small molecule perturbation
Measurement: gene expression by microarray

Increased expression (100):
- ABCC2 (ATP binding cassette subfamily C member 2)
- ABI2 (abl interactor 2)
- ACACA (acetyl-CoA carboxylase alpha)
- ADM (adrenomedullin)
- AMOTL2 (angiomotin like 2)
- APC (APC regulator of Wnt signaling pathway)
- ARAP2 (ArfGAP with RhoGAP domain, ankyrin repeat and PH domain 2)
- ARMC8 (armadillo repeat containing 8)
- ARTN (artemin)
- BRF1 (BRF1 general transcription factor IIIB subunit)
- C1orf116 (chromosome 1 open reading frame 116)
- CALML4 (calmodulin like 4)
- CCN1 (cellular communication network factor 1)
- CCN2 (cellular communication network factor 2)
- CDKL3 (cyclin dependent kinase like 3)
- CDKN1A (cyclin dependent kinase inhibitor 1A)
- CEP295 (centrosomal protein 295)
- CEP72 (centrosomal protein 72)
- CLN8 (CLN8 transmembrane ER and ERGIC protein)
- CNNM3 (cyclin and CBS domain divalent metal cation transport mediator 3)
- CPAP (centrosome assembly and centriole elongation protein)
- DUSP1 (dual specificity phosphatase 1)
- EIF2S2 (eukaryotic translation initiation factor 2 subunit beta)
- ETS2 (ETS proto-oncogene 2, transcription factor)
- FAM110B (family with sequence similarity 110 member B)
- FGFR4 (fibroblast growth factor receptor 4)
- FLT3LG (fms related receptor tyrosine kinase 3 ligand)
- FST (follistatin)
- FURIN (furin, paired basic amino acid cleaving enzyme)
- GADD45B (growth arrest and DNA damage inducible beta)
- GPRASP3 (G protein-coupled receptor associated sorting protein family member 3)
- GPRC5A (G protein-coupled receptor class C group 5 member A)
- GPX2 (glutathione peroxidase 2)
- HBEGF (heparin binding EGF like growth factor)
- IGHD (immunoglobulin heavy constant delta)
- IL24 (interleukin 24)
- IL7 (interleukin 7)
- INO80B (INO80 complex subunit B)
- INS (insulin)
- KLF2 (KLF transcription factor 2)
- KRT33A (keratin 33A)
- KRT34 (keratin 34)
- LGR5 (leucine rich repeat containing G protein-coupled receptor 5)
- LMO7 (LIM domain 7)
- LSM4 (LSM4 homolog, U6 small nuclear RNA and mRNA degradation associated)
- MAPK7 (mitogen-activated protein kinase 7)
- MAPT (microtubule associated protein tau)
- MPPE1 (metallophosphoesterase 1)
- MSL3 (MSL complex subunit 3)
- NDE1 (nudE neurodevelopment protein 1)
- NEDD4L (NEDD4 like E3 ubiquitin protein ligase)
- NGF (nerve growth factor)
- NOTCH1 (notch receptor 1)
- NPFFR1 (neuropeptide FF receptor 1)
- NRXN3 (neurexin 3)
- OR2F1 (olfactory receptor family 2 subfamily F member 1)
- OSBPL2 (oxysterol binding protein like 2)
- OSBPL3 (oxysterol binding protein like 3)
- PAX2 (paired box 2)
- PDGFA (platelet derived growth factor subunit A)
- PDLIM5 (PDZ and LIM domain 5)
- PHKG2 (phosphorylase kinase catalytic subunit gamma 2)
- PLAG1 (PLAG1 zinc finger)
- PLK4 (polo like kinase 4)
- PPP1R13L (protein phosphatase 1 regulatory subunit 13 like)
- PPP3R1 (protein phosphatase 3 regulatory subunit B, alpha)
- PRND (prion like protein doppel)
- PRR7 (proline rich 7, synaptic)
- PSMD9 (proteasome 26S subunit, non-ATPase 9)
- RAD54L (RAD54 like)
- RASSF1 (Ras association domain family member 1)
- RCE1 (Ras converting CAAX endopeptidase 1)
- RSPH14 (radial spoke head 14 homolog)
- RUNX3 (RUNX family transcription factor 3)
- RUSC2 (RUN and SH3 domain containing 2)
- SAP18 (Sin3A associated protein 18)
- SLC22A17 (solute carrier family 22 member 17)
- SLC29A2 (solute carrier family 29 member 2)
- SMC4 (structural maintenance of chromosomes 4)
- SMG7 (SMG7 nonsense mediated mRNA decay factor)
- SMPD2 (sphingomyelin phosphodiesterase 2)
- SNAPC1 (small nuclear RNA activating complex polypeptide 1)
- SNORA21 (small nucleolar RNA, H/ACA box 21)
- SNRPN (small nuclear ribonucleoprotein polypeptide N)
- SPN (sialophorin)
- SUGP1 (SURP and G-patch domain containing 1)
- TGFB2 (transforming growth factor beta 2)
- TNFAIP3 (TNF alpha induced protein 3)
- TOP3A (DNA topoisomerase III alpha)
- TPRA1 (transmembrane protein adipocyte associated 1)
- TRAPPC14 (trafficking protein particle complex subunit 14)
- TRMT61A (tRNA methyltransferase 61A)
- UTP25 (UTP25 small subunit processome component)
- VPS13D (vacuolar protein sorting 13 homolog D)
- WDR1 (WD repeat domain 1)
- WDR59 (WD repeat domain 59)
- WT1 (WT1 transcription factor)
- ZFHX3 (zinc finger homeobox 3)
- ZNF202 (zinc finger protein 202)
- ZNF688 (zinc finger protein 688)

Decreased expression (99):
ABHD17B ABLIM3 ALDH3A1 AP1G2 ATG16L1 BAK1 BCL11B BCL2L2 CAND2 CCN3 CDC37L1 CEP131 CEP290 CEP70 CIRSR DAAM1 DENND1B DYSF ERCC5 FBXO3 FGD1 FLRT3 FZD8 GABPA GCNT2
GLCE H2BC21 HAS2 HERC5 HOXA10 IFT46 ITPKB JCAD KIAA0513 KIAA0753 KIAA1549L KLHL12 KLHL3 KMT5A KRT15 LHFPL2 MAP9 MBTD1 MMP1 MUL1 NBEA NECAP2 NPDC1 PALB2 PCSK7
PEX26 PI4KA PID1 POLR3D PTGER2 RAB20 RAB3A RBM4B RCBTB2 REPS2 RFXANK RGL1 RHOBTB1 RNF19A SERPINI1 SIPA1 SIX1 SPATA7 SSBP2 SYTL2 TAF13 TAGLN3 TBL3 TDRD7 TENM4
TGFBRAP1 THAP10 TM7SF2 TMEM242 TRAF6 TRAPPC6A TRIM9 TTBK2 TUBA1A TUBA3D TUBA4A TUBB TUBB2A TUBB3 TUBB4B UBTD1 USP6 USP6NL VPS33A ZDHHC11 ZKSCAN3 ZNF33B ZNF552 ZNF654

Gene set: nocodazole-7145
